Organism: Homo sapiens
Source: CM4AI KOLF21J CRISPRi Gene Perturbation Atlas, Harmonizome

Up-regulated genes (276):
ACTL8, ACVRL1, ADAM29, ADCK5, ADGRF3, ADGRF5, AKR7A3, ANAPC16, ANKRD13A, ANKRD61, ANXA1, APH1A, APOA1, APOA5, APOB, APOL6, ARHGAP15, ARHGAP20, ARL5C, ASZ1, ATAT1, ATOH8, ATP13A2, ATP2B2, BCO2,
BIRC3, BRDT, BRICD5, BSX, BTG4, C1QL2, C1QTNF12, CALHM5, CBX2, CCDC38, CCDC83, CCL17, CCR6, CD33, CDK4, CDKN2B, CIRSR, CLDN2, CLEC16A, CLNK, CNR2, COL16A1, COQ4, CORO6, COX6A2,
CPNE5, CRKL, CTDSP2, CTNNA3, CXCL2, CXCR5, CYP4F12, DDI2, DDN, DEFB105A, DKK2, DMXL1, DNAH12, DNAH8, DRP2, DYNAP, EMCN, ERVFRD-1, ESAM, ETHE1, EXOC3L1, EXTL1, FAM180A, FBXW9, FOLR1,
FOXE3, FRK, FRMPD4, GABRR2, GADL1, GBP6, GCGR, GDF5, GDF9, GDNF, GFRA1, GGTA1, GJA4, GPER1, GPR149, GPRC5A, GREM1, GTSF1, GUCY2D, H4C4, HAO2, HAPLN2, HAVCR1, HHLA2, HIF1AN,
HLA-DPA1, HLA-DQA1, HOGA1, HS3ST6, HYAL3, IFIT1, IFITM5, IL21R, IL2RB, IL31RA, IL33, IL4, IQCC, IQCF3, IQCN, ITGA1, ITIH4, KCNA1, KCNH4, KCNMB1, KCTD18, KIAA1755, KLRC3, KRTAP13-4, LAMB4,
LAMP5, LARP1B, LBHD1, LBX2, LCN10, LDLRAD2, LETM1, LGALS7B, LILRA1, LOC122526780, LRTM3, LTA, LVRN, LY6G6D, LY6K, MAB21L2, MAMLD1, MAP3K7CL, MARCHF2, MCCD1, MED1, MEIG1, MEIKIN, MESP1, MFAP5,
MICALL2, MKRN3, MLANA, MMP10, MMP3, MOB3B, MRPL42, MYCN, NDP, NFKBIL1, NGB, NIPAL4, NKX2-6, NOTCH2NLB, NPAS4, NSMCE3, NT5DC4, NTSR2, NXPH3, OC90, OR10A2, OR9G1, OSBPL6, OVGP1, OXGR1,
PABPC4L, PADI2, PARP3, PCDHA13, PDIA2, PFN4, PGA5, PHF10, PIP5K1A, PLCXD3, POFUT1, POLR2J3, POTEE, PPIG, PRDM7, PRKAG3, PROSER2, PRPF40B, PRSS55, PTCD2, RAD50, RANBP17, RASL11A, RETREG1, RGS4,
RIMBP3C, RIPOR3, RNASE11, RPEL1, RPP30, RRAD, RSPH10B2, S1PR1, SCAF11, SCNN1G, SEC24C, SEL1L2, SERF1A, SESN1, SFTPD, SFXN1, SGPP2, SH2D1A, SH2D6, SHOX2, SLC23A3, SLC2A7, SLC6A20, SLITRK6, SMIM38,
SMIM41, SMIM45, SMN2, SOSTDC1, SPRR2F, SPTLC3, SRD5A2, STAMBP, SULF2, SVOP, SYCE1L, SYNGR4, TAS2R13, TBC1D3L, TBPL2, TBX1, TBX22, TEKT5, TGM1, TGM6, THBD, TMEM150A, TMEM151A, TMEM225B, TMEM63C,
TMEM86A, TNFRSF10A, TNFSF9, TOB1, TPPP3, TRPM1, TSNAXIP1, TTC16, TTC22, TTC8, TWIST1, UBOX5, USP30, VPREB3, VWA1, VWF, WNT10B, WNT7B, YIPF3, ZAR1, ZC3H4, ZNF317, ZNF575, ZNF865, ZNF99,
ZPR1

Silenced gene: RC3H1
